Organism: Homo sapiens
Source: Enrichr library LINCS L1000 Chem Pert
Set type: genes differentially expressed after treatment with a drug or compound
Resource: https://clue.io/

Up-regulated or higher (69):
AJAP1 SNTB2 OR7C1 GPC4 ATP2B2 DHX9 CMAHP PHKB BBX KLF9 BLOC1S1 RHOV SPR SLC25A46 ECHDC1 RAB11FIP2 NR3C1 GPRASP3 BMP7 ATP5F1E C6orf62 ERLIN1 ABCB6 CNNM3 DDX60
DSP AKAP9 ABCC3 CDK1 ABHD2 FMO2 ELOVL5 CLCA2 GAPDH APOC4 HESX1 ADRA2A BCR BAHD1 AP1S1 CCNC ITSN1 ADRA1A EHD1 AMZ2 TGM1 FPGS CDHR1 BLNK FRMPD4
ARFRP1 DENR AKAP1 RBM6 TIPARP CHD3 HLTF ESR1 CCHCR1 ELK4 KSR1 IFNA2 DCUN1D4 PODNL1 HCG4B ANKRA2 AGAP2 PGGHG ERAP1

Down-regulated or lower (69):
ABCG1, ALDH3A2, ALPK1, ASS1, ATP2A3, B9D2, BCAR3, CALU, CDKN1B, CEP104, CLEC16A, CNMD, COL4A3, CRCT1, DDR2, DLEC1, DTNA, DTX2, EHBP1, ELF5, EPS8, ESM1, FAM76A, FBXO9, GUF1,
HAVCR1, HNRNPA3, HSPH1, HTR5A, HUNK, HUS1, IPO7, ITGB3, ITGB5, ITGB6, JMJD7, LILRB3, MAP2K2, MEIS3P1, MT1G, MTMR1, MTMR7, NALF2, NBR1, NCR3, NOX4, NPBWR2, NPEPL1, PHKA1, PLXNA1,
PLXNB2, PMP22, PPP1R14B, PRKCI, PRNP, RPAP1, RPL18, RREB1, SERPINB13, SINHCAF, SLC19A4P, ST3GAL6, ST8SIA3, TCF12, TMEM109, WASHC3, ZNF132, ZZEF1, ZZZ3

Gene set: CPC013 HEPG2 6H-np-010155-10.0
